LJP006 A375 24H-GSK-1059615-3.33
Homo sapiens, Enrichr library LINCS L1000 Chem Pert

Set type: genes differentially expressed after treatment with a drug or compound
Resource: https://clue.io/

Up-regulated or higher (148):
PDE4DIP, MLPH, SNHG32, TPP1, XYLT1, NPIPA1, PNKP, HDAC6, TPD52L1, ODZ3, ST6GALNAC2, OGT, ITGA7, MKNK1, MZF1, HLA-DRB1, KIZ, SERINC3, MAN2C1, COL14A1, CD55, EML3, CPQ, ALDH2, MXD4,
ALG13, IDS, IFI6, C1RL, CSGALNACT1, PBXIP1, PLAAT3, SULF1, DDIT3, MTMR11, PRUNE2, LETMD1, TMC5, FMOD, ME3, SAT1, CDKN1B, GOLGB1, GLG1, GSN, COL21A1, SIDT2, CALCOCO1, LRRN3, EPHA3,
GANAB, HLA-DRA, CBLB, H2BC12, IRF9, TFPI, GPC4, HERC6, SLC35E2B, LTBP3, PRKCSH, INSR, TMEM63A, LGALS8, MAGED2, LOC100272216, SP110, GABARAP, LGR5, TFPI2, LPAR2, THBS3, COCH, IRS2, H2AC6,
IGF1R, THBS4, LRIG1, WDR45, TXNIP, SELENBP1, GSTT1, KDM5B, QARS, HLA-E, AGR2, NELL2, OS9, CDK5RAP3, GREM1, RNASE4, LAMB2, CDKN2A, KDELR3, IDUA, FOXO4, IGBP1, NEAT1, CDK12, OBSL1,
APOD, CCPG1, RPL28, ERBB3, PKD1P1, ETV1, LXN, FAM114A1, ANGPT1, HOOK2, SORBS2, MAGED1, GABARAPL1, RPL31, SEC31A, TTC3, LOC399491, HDLBP, EFEMP2, H2BC5, TCF25, HLA-DMA, PNRC1, DEPTOR, MINDY1,
MANSC1, NOP53, SPATA20, COPA, ATRX, TRPS1, PLCB4, P4HTM, RARRES1, HLA-DPB1, RALGDS, VPS51, TPM2, TM7SF2, CTBP1, GSDMB, PLA2G2A, CAMLG, FAXDC2, NIBAN1, GFUS, DNAJB2, CCNL2

Down-regulated or lower (100):
WT1, EXO1, NXT1, SKP2, OAT, MTERF3, PDGFRA, DEFB1, TUBG1, CSTA, H2AZ1, RFC3, CDC42, WDR77, POLR3K, BRCA1, RAD51, GMNN, S100A8, HSPA1A, CDK2, MCM4, JPT1, ASF1B, KRT19,
ENPP2, SFN, TMPO, EFHD1, HSPA14, PNP, S100A9, VRK1, SNRPG, FABP5, GINS2, NOL11, RUVBL1, ORC6, LSM6, SLC2A6, CENPU, RRM2, IGFBP2, CDC25A, NUP85, DNAJA1, P2RX5, SRSF7, GINS1,
EIF4E, MYBL2, CD24, ARHGDIB, MYH10, TBC1D9, CDC6, HAT1, STMN1, MELK, S100A2, FJX1, SRSF3, DHRS2, RPA3, ATAD2, LMNB1, NAA15, CDK1, LYPLA1, GTSE1, SPC25, KRT5, HIGD1A, CCND3,
MRPS7, PGAM1, MCM10, KPNA2, HADH, TPM4, RBBP8, UBE2N, FEN1, GCLM, SHCBP1, NLRP2, CCNA2, TACSTD2, KCTD12, POLE2, ID3, CNN3, SEPHS1, DTL, PBK, MAD2L1, BIRC5, MYBL1, H4C3
